CRCGN015_HEPG2_48H:E05
Homo sapiens, Harmonizome dataset Carcinogenome Chemical Perturbation Carcinogenicity Signatures

tricresyl phosphate 33.66 um perturbation at 48 h in HEPG2 (Carcinogenome)

Set type: small molecule perturbation
Association: gene-small molecule perturbation associations by differential expression of gene following small molecule perturbation
Measurement: gene expression by L1000 assay

Increased expression (4):
- WDR7 (WD repeat domain 7)
- AKT1 (AKT serine/threonine kinase 1)
- KIF5C (kinesin family member 5C)
- TMEM109 (transmembrane protein 109)

Decreased expression (4):
CCNB1, BMP4, DNAJC15, AGL
